BRD-K59149254
Homo sapiens, Harmonizome dataset LINCS L1000 CMAP Chemical Perturbation Consensus Signatures

Set type: small molecule perturbation
Association: gene-small molecule associations by differential expression of gene following small molecule perturbation
Measurement: gene expression by L1000 assay

Increased expression (202):
KLHL20, CSAD, ZSWIM1, WDR59, NEMF, CYP2B6, CYP39A1, LONP2, STX6, ACAD8, DELE1, DNAJC16, ALG13, SETD6, PKN2, GPATCH2L, IFT74, ANGEL2, ZNF12, SRPK1, ZNF141, NLRP1, AUTS2, TRAF5, DENND4A,
SPRY1, PCDH17, TRMT13, VPS54, TMEM50A, RAB28, ZNF74, MRE11, ANKRA2, CSN2, KRIT1, GCFC2, ZNHIT6, THUMPD1, PDE10A, YTHDC2, MSH3, DUSP6, WWC3, TRIM32, CDK13, LTN1, MN1, NUP42, FSCN1,
ATRX, XPOT, STS, RWDD3, MAN2A2, BET1, CASP6, CCDC82, MICU2, AP5M1, PMS1, TTC28, TPBG, RPL23A, MON2, PEX1, ELK4, BTN2A1, BTN3A2, DDX5, FKBP15, STX17, ITPR1, ADAM23, STK38L,
RPAP3, ZMYM2, EFS, SOS1, SECISBP2, DCAF8, CROCCP2, STAM2, NOTCH2NLA, FMR1, ECT2, ZSCAN32, APOOL, CLPX, BCHE, CLIC2, PTPRD, GSAP, POLI, PRKAR1A, RPL6, MINPP1, CST4, RAP2B, KCNJ2,
COQ9, DYNC1LI2, PSMD5, MANSC1, MSANTD2, SKIC3, TSC22D2, RPS18, GLRB, MLLT3, RECQL, TBC1D12, ZWINT, UPF3B, KCNAB1, FKTN, RNF170, KAT6B, TCEAL1, HSPA12A, BMPR1A, PRPSAP2, ULK2, MAN1A2, IL20RA,
LINC00667, ITGAM, NFS1, PPFIA4, CD248, S100PBP, TRPS1, SCRN3, ZNF770, BTN3A3, CLCC1, PSG1, DNAJC12, TUBGCP4, STAG2, PTGIS, DIAPH3, GATAD1, FAM149B1, TOGARAM1, L2HGDH, FOLH1B, FNBP1, CD46, PPP1R9A,
TRAPPC13, SMARCC2, ZNF84, DTWD1, DNAJC24, PRKCQ, PTPN4, ANKS1A, CASD1, ARGLU1, ZNF217, UBE2G1, TEFM, KAT2B, MED14, ROCK2, SGMS1, TMOD2, ZNF200, FAM204A, IGF2BP3, RNF44, TRMT61B, ERC1, SUOX,
VPS13C, HEATR3, ACSM3, ITGA4, NMBR, HERC3, TRIM44, PTPRC, PIKFYVE, NDUFAF7, SCAF8, YARS2, TCTN1, ZNF280D, PTPN13, GUCY1B1, TNFAIP1, PTPN12, DCPH1, DPYD, ZNF140, USP25, SPAG16, NUP43, PIGG,
METTL18, EHD3

Decreased expression (319):
GNAI2 MRPL12 FGF21 UBE2S GFUS TMED9 NCAPH2 PCYT2 ATAD3A RUVBL2 SERPINA3 TGM3 CSK PRMT1 RRP9 ABCF3 NME1 BAK1 MGAT1 SAE1 GPS1 CALB2 PPM1G ILRUN PSAP
MAGEB2 TRPM4 NTSR1 PADI1 ACOT7 EDN2 AAMP ADRA2B UBE2M LIG1 CIRBP AP2S1 GAMT POU2F2 POLD1 ILK TOMM40 PRDM8 PPP2R1A HNRNPL SCAMP2 LILRA4 MBD3 ALS2CL PAFAH1B3
DNAJB2 MYBL2 PLOD3 FRS3 LRRFIP2 ISOC2 BARX2 SLC2A8 UQCRC1 S100A14 SNAPC2 DCXR GJA8 ST3GAL4 TMEM160 COPG1 CEP131 DDX39A KIF1C EPN1 ARPC4 ARHGDIA NDUFA3 TCL1A NOCT
PLPPR3 VRK3 POMC SLC25A10 U2AF1 CLPTM1 THRAP3 ETFB LMAN2 CASZ1 MAP3K10 SLURP1 PHF7 CIB2 KDELR1 TECR RPS9 CDHR5 NCAPH POLR2I ABCD1 TOLLIP WDR62 NFKBIB ERCC1
CALM3 RIPK4 CDKN1A DBP ACTL7B GBX2 GPATCH3 TUBB3 TFPT PEX5 SLC16A3 RHOG GRIK5 ARF5 SMG5 CACFD1 TSPAN1 SIRT6 HSPBP1 TCAP IMPDH2 NRBP1 USF2 P4HB NOSIP
EIF4A3 RBMXL2 LIMK1 NFKBIE NAPA BICDL1 BIRC5 PYY ERCC2 POLDIP2 PTCRA RAC3 ZFPL1 ZFTRAF1 POLR2E PPP6R1 NUTF2 POLR2L MICA ZNF384 ULBP1 GFI1 TCOF1 OAZ2 PPP1CA
PVR ABCB8 SSNA1 ITPK1 ZC3H3 BCORL1 ATP6V0B GP1BB POLD2 GLB1 PRSS50 GJD2 RRP1 MT1G HS1BP3 MYBPC3 FSHB HRAS PJA1 ARHGEF1 CPNE7 SGTA BCL2L11 SELENOW ZNF205
GIPC1 NUDT3 CNTFR MRPL23 PRPF6 KIF25 KLK13 IFNB1 GPX4 C3orf52 NDUFB7 ARMC7 MRAS MZT2A MLXIPL PTGES2 PTPA CENPA TRIM28 VRTN MOSPD3 PRDX6 CLTB MUC6 SYP
ZNF787 SNRNP40 RPS6KB2 BIK TUBA3D CCT7 RNF126 TAGLN3 TNP1 MARCKSL1 SIRT7 COX6A2 PREP TOP6BL SNX17 PKMYT1 CD79B TMEM59L HNRNPUL2 MMP17 GRB2 BAIAP3 FGF22 OSGIN1 FUT3
TWF2 COLGALT1 RANGAP1 ATP5F1D SLC6A11 TP73 CHRNG BOP1 EHD4 LSR XRCC3 GUCY2D FABP5 RECQL4 ETHE1 DOK3 MAP4 PSMD8 POLR2F IFITM3 PBX2P1 CDC37 TADA3 TAF10 MAPKAPK2
PRDM12 HIVEP3 PTOV1 ARPC1A XRCC6 CLN6 GNB2 SIVA1 GH1 GTF2F1 COX5A NOP14-AS1 TOM1L2 PRSS22 PRPF31 P3H3 DES KCNG1 CDK2AP2 DOLPP1 DUS1L COPE OXCT2 USP39 AHCY
NAP1L4 VDAC2 MED9 H1-2 POP1 RPL14 NFKBIL1 HSPB1 RAB3IL1 CORO1B AP2M1 ELK1 TPSD1 TAOK2 GNB3 GPI GDF2 RFX2 MORN1 RBM14 MAP2K3 CHKA LY6D KLF15 CD1B
SNRPF MAP2K2 ARPC1B PALLD P2RX2 CST3 POLE SLC7A1 GADD45GIP1 PSMD13 PAK4 PSME3 DNM2 APEH ZSCAN5A ACOT8 POLR2J MAPK3 ABHD8
